Organism: Homo sapiens
Source: Enrichr library LINCS L1000 Chem Pert
Set type: genes differentially expressed after treatment with a drug or compound
Resource: https://clue.io/

Up-regulated or higher (6):
ASB4, CHAC1, CUL4B, FSD1, NFKBIB, WASHC3

Down-regulated or lower (4):
- APOC4 (apolipoprotein C4)
- BCLAF1 (BCL2 associated transcription factor 1)
- BRCA2 (BRCA2 DNA repair associated)
- PPFIBP2 (PPFIB scaffold protein 2)

Gene list: CPC009 PC3 6H-clopidogrel-10.0
